Organism: Homo sapiens
Source: Harmonizome dataset LINCS L1000 CMAP Chemical Perturbation Consensus Signatures
Set type: small molecule perturbation
Association: gene-small molecule associations by differential expression of gene following small molecule perturbation
Measurement: gene expression by L1000 assay

Increased expression (233):
DDAH1 RRN3 ARF1 TXNRD1 CDR2 PICALM ARCN1 ZPR1 AHCTF1 EIF1 CEBPB NCKAP1 SPAG9 BPGM ZBTB11 FXR2 IFRD1 ESM1 NDRG1 MTHFD2 VCL ACBD3 PRSS8 WARS1 SDCBP
DIAPH1 WAPL TIPARP TMED5 ZRSR2 ZNF468 ATP6AP2 RBBP6 RAB6A PCNX4 EPRS1 EIF2AK3 RAB7A RND3 PAPOLA RCOR1 CDKN2D ZFAND5 NFIL3 KDELR2 H2AZ1 APC YRDC COL4A1 DNAJA1
ZBTB10 CNR1 ARF4 FCHSD2 RINT1 SH3GL2 NARS1 STIM1 RHOA BIRC2 B4GALT3 CTH TOP1 STXBP1 ANKRD12 STAM TBC1D4 HECA EIF4H HSPA5 RNF11 P3H2 KDM6A ARHGEF12 BNIP3
APLP2 PARP8 MARK3 RNF38 KLF2 NDEL1 ATG2B CHFR LIPG GPM6B GSPT1 DMWD VLDLR ARL6IP1 STAT1 ZNF263 PGK1 ARG1 GRN HAUS3 INTS6 ACTR3 KCNB1 SLC39A14 MAP2K3
ZNF473 MORC3 GCC1 FBXO28 NOL3 PLAC1 NSD3 RMND5A SLC7A5 TBX4 FEM1C ZNF34 XBP1 MED17 CSRP1 PTPRE UBR7 JMJD6 SCGB2A2 GM2A RAB3GAP1 RMC1 CCDC15 CHORDC1 H2BC12
UBAP1 HMGCS1 MAP2K1 ITM2B SERINC1 GNB1 DIO1 SOWAHC CBLL1 MFAP3L HLA-F ERCC6L TNFAIP3 TMED7 RGS2 IRF1 TWF1 YTHDF3 SIRT1 XYLT1 PAPPA2 AGO3 MEF2D SLC3A2 MAPKAPK2
ITGAM NR4A2 BMP5 ADCYAP1 KLHL21 IL1RAP P4HA1 RALBP1 OR6A2 EIF1AX PLEK2 ADGRL4 ING1 CDH13 DYRK3 MMP8 UGDH HSP90B1 CEACAM8 HLA-G CEP104 LPIN2 COL21A1 PGF UBE2D3
JAK1 PACSIN2 STK38L TENT4A RORA ASCL3 UBE3A SUCO TTC28 TEX15 CCNA2 ZNF250 ZNF143 HSPA9 HAS1 ASNS TENT5A PANX1 COTL1 AFF4 TIAM1 SEMA3E GRIA2 HAUS6 ZBTB43
PPP1R15A SLC38A2 SUN1 PLAUR BAG3 ENOPH1 KDR CTAGE1 NXF1 MAFF RALA GOLPH3 COL8A2 PLOD1 CDK17 CD6 SH3BGRL3 RP2 RAVER2 SLTM CHMP3 SEC31A ADAMTS7 TAP1 HYOU1
N4BP1 TOPORS PCSK1 RNF103 ATP6V1D LRRC8E ZFX CXCL9

Decreased expression (262):
LSM6, RBPJL, NBR2, CHMP6, OSGEP, ALPI, VPS72, DUSP22, GTPBP8, TAF6L, RPL10, TARBP2, OXLD1, COMMD4, FAM174B, CYBC1, NUP93, OR51E2, JMJD7, PKD2L1, GALK1, NIPSNAP1, RWDD2B, NT5C, MSC,
ERAP2, UBL4A, DHX58, CBY1, KRR1, BOLA1, GFRA1, RPL10A, TP53I3, TRIM32, LAGE3, WDR73, MRPL58, SNUPN, PDLIM1, GINS1, GAMT, TNPO2, APOBEC3F, MRPS7, NUDT6, AP4M1, B4GAT1, POLR3C, RMND1,
PGS1, MAP3K12, MYCBP, TMCO6, B4GALT7, PTGIR, POLDIP2, THOC5, FDXR, MUTYH, SEPTIN8, CIRBP, SLC6A7, CUTC, LRRC61, TJP3, APOBEC3C, SPIDR, BCL2L10, CCDC40, TRNAU1AP, RMND5B, TOE1, AMDHD2, PRPH2,
MRPL57, EFHC1, EDN2, C22orf31, MXD3, COA3, HOXB9, IPO9, SKIC8, TGIF2, NFYC, ELAC1, MRPL11, SREBF1, WARS2, TUBA4B, PAFAH1B3, ATXN2, NKIRAS2, PNPO, TREH, HMG20A, ASIC2, NDUFC1, PSKH1,
PALMD, CBARP, HAUS4, PSMD4, NEK3, EFNA4, AAAS, MMACHC, DMC1, TRMO, SMARCE1, PYCR3, TBC1D2, KIF26B, RAD51D, TMEM143, GPN2, LMX1B, MDM2, POLL, MYRF, MSMB, RHO, ABHD11, ERN2,
GATB, TBXAS1, PIGZ, MRPS11, ATP5MC2, FBN1, NUDT18, MIS18A, CNPY2, PODNL1, MYL6B, CIDEC, LYRM9, SGSM2, JADE2, RBBP9, GFER, PIWIL2, BAG1, NUP85, SLC25A12, CDK4, TMEM94, NIF3L1, NPEPPS,
DDX52, RBM3, ZMYND8, ZNF587, TPGS2, TRAM2, VIL1, PLIN1, NAGLU, PCDHA5, TMEM223, IGF2BP3, IDH3G, HOXC4, DCAF7, ADH7, TFDP2, MTCH2, MCRS1, DOCK2, CUEDC2, PKLR, MAPK9, DSPP, SLC16A8,
EPB41L1, DGCR6L, TEDC2, ZNRD2, CSTPP1, MTG1, MRGBP, SNRNP40, FAT2, GRM4, PPP6R2, TBC1D16, PIK3C2B, SEMA6B, APOA4, DNAAF11, ZMAT3, MUC16, ERCC8, GRTP1, NMUR1, ERI3, ATP5MC3, TRPC2, CCL1,
WDR41, PSMB5, LYRM2, ME3, MRPL17, CAMKMT, PMF1, ST20, MTCL2, SMARCC1, COG4, MRPL48, TERT, TTPAL, IL15RA, ST8SIA4, PLCB2, HTR2B, G6PC3, KMT2D, TRIM5, SLC35H1, PMS2P5, PHLDA3, REC8,
FAM215A, MECP2, PLXNB1, FANCA, MED28, SLC15A1, MORN1, SLC6A11, COQ4, PEX11B, BATF, RBX1, TKFC, TSPAN31, FAM124B, POU2F2, DYRK4, THOC6, MUC4, POGLUT2, LEP, AP5S1, DMAC2L, TOMM22, ACOT13,
ZNF76, SOBP, UCP2, NABP2, AURKB, GIP, SLC24A1, MTNR1B, GPS1, GLP1R, TCF3, LARGE1

Set: BRD-K33497830
